# LJP006 HT29 24H-OSI-027-10

Organism: Homo sapiens
Source: Enrichr library LINCS L1000 Chem Pert
Set type: genes differentially expressed after treatment with a drug or compound
Resource: https://clue.io/

Up-regulated or higher (87):
ADIPOQ, ADIRF, AGR2, ALOX5, AMIGO2, ANXA3, ASS1, ATP9A, BHLHE41, BICC1, CADM1, CCNG2, CD24, CD55, CITED2, CLDN10, CMAHP, COL10A1, COL11A1, CRIM1, CYP1B1, DAB2, DEPTOR, DGLUCY, DLC1,
DOCK9, DSP, ERBB2, ETV1, FBXO21, FZD6, GOLGA8A, GOLGA8B, GSN, HNMT, HOOK2, HOXD1, IARS2, IFI6, KRT19, KRT7, LEPROT, LIMCH1, LRRC15, LXN, MAGED2, MET, MFAP5, MLPH, MPO,
MVP, NID2, NINJ2, NPDC1, NUAK1, PKP4, PLAAT3, PLK2, POSTN, PRKCI, PTGIS, PXDN, SCNN1A, SELENOP, SERPINB1, SLC25A6, SLC38A10, SLC67A1, SMYD2, SORL1, SPINT2, SPP1, STXBP1, SYT17, TACSTD2,
TESC, TFF1, THBS1, TM4SF1, TNS3, TOX, TPCN1, TPD52L1, TSPAN4, UCHL1, UCP2, VCAN

Down-regulated or lower (42):
ACKR3 AMD1 BCL2A1 CCL20 CCNF CDC25A CDC42EP3 CEBPG CREB1 CSTA CXCL1 CXCL5 CXCL6 DDIT4 DNASE1L3 FABP5 GAL GPM6B GRWD1 GSTA1 GSTM3 GUCY1A1 IFRD1 IL13RA2 IL6ST
ITGAE KLF10 KLF4 MED21 MSX1 NCAM1 NETO2 NR2F2 NR3C1 PDLIM3 RBP1 RCAN1 SH2B3 SLC16A1 SNRPA1 STEAP1 XIST
